dexamethasone mus musculus gpl6105 gse44208 chdir
Mus musculus, Enrichr library Drug Perturbations from GEO 2014

Study: GSE44208
Set type: genes differentially expressed after treatment with a drug or compound
Resource: http://www.ncbi.nlm.nih.gov/geo/

Up-regulated or higher (562):
Camk2b, Nmrk2, Commd1, Lsm6, Akr1b10, Pitpna, Sugp2, Kcnc4, Rab11a, Gpcpd1, Coq10a, Deptor, Ldb3, Mapk9, Tcea3, Smox, Rtraf, Camk2g, Gpd1, Kdm7a, Ndufs7, Slc44a2, Satb1, Gstk1, Fam53a,
Scp2, Pkm, Atp6v1f, Alas1, Fmc1, Epdr1, Aplp2, Ndufb6, Pcsk6, Fstl1, Mybpc2, Ppp3ca, Coa5, Golga2, Ndn, Mknk1, Tcf4, Rtn2, Ndufa10, Rhobtb1, Maged2, Srl, Akr1b1, Setd7, Ifitm1,
Osbpl9, 9630025H16Rik, Mettl21c, Nfic, Fry, Svil, Map2k4, Tmem64, Srsf2, Rab28, Dbndd2, Myl4, Ndufa8, Col6a1, Slc25a39, Calm3, Tpm2, Asb10, Cox7a1, Pfn2, Tef, Coq9, Rpl36a, Acaa2, Romo1,
Gpc1, Phtf2, Cycs, Ctsb, Phpt1, Slc25a12, Ifitm2, Rn18s, Cyc1, Klhl31, Timp2, Pygm, Cdk2ap1, Park7, Sh3bgr, B3galnt2, Tmem200b, Rgs5, Aimp2, Zer1, Abhd17b, Srpra, Upf2, Oma1, Rbx1,
Aldh4a1, Prkg1, Itm2a, P2ry2, Spop, Trp53inp2, Dlst, AI464131, Slc25a11, Morf4l2, Lmo4, Ahnak, Mast4, Amotl1, Pip4p2, Igfbp5, Macrod1, Mettl22, Ifitm3, 4833439L19Rik, Ghitm, Actb, Fbxw5, Gpd2, Thoc7,
Loricrin, Elob, Dcaf5, Zbtb22, Parm1, Atp2a1, Ly6a, Cd8b1, Per2, Msl2, Pcyox1, Sdhb, Inppl1, Tigar, Ccl21b, Rsph1, Arl3, Stard7, Chad, Cd81, Csnk1g2, Gtf2i, Ibtk, Cox5b, Ubap2,
Tead1, Krtcap2, Psap, Ltbp4, Mtres1, Ndufa5, Fbp2, Eef1a1, Scn1b, Prr33, Ampd1, Atp5mc1, Ndufc1, Eloc, Triobp, Nenf, Atp5f1c, Vasp, Aamdc, Rps5, Sel1l3, Prkca, Snrpd3, Eef1d, Sema6c,
Pfkm, Acadm, Cacna2d1, Actc1, Nudt4, Ptpre, Ptges3l, Mlf1, Ldha, Cilp2, Ndufb5, Scd1, Dcn, Tmbim6, Fsd2, Hif1an, Col1a1, H1f2, Rps20, Irs1, Zfyve9, Myh2, Reep1, Naa10, Ndufs5,
Glrx5, Anxa2, Wnk1, Smtnl2, Zbtb20, Mrps33, Hspb8, Pja2, Slc35b1, Msrb3, Neu2, Slc25a4, Qdpr, Arl1, Snx13, Rgma, Ndufa9, Abcb4, Oxct1, Kbtbd13, Sumo3, Nme2, Sdhc, Ociad2, Gnas,
Pdgfa, Smad3, Atp5mc3, Mrpl48, S100a6, Mid1ip1, Prkar1a, Prxl2b, Nrep, Pdp1, Smco1, Ttc3, Synpo2l, Anapc5, Bhlhe40, H19, St3gal6, Slc41a3, Sspn, Kmt5a, Eml1, Myoz3, Prnp, Mybph, Snrpf,
Hrc, Comp, 1110002E22Rik, Ap1ar, Zfand6, Ccdc3, Rilp, Khnyn, Tspan3, Atxn2, Atp5mg, Nap1l4, Bace1, Efcab14, Cib2, Adk, Rps6ka2, Lamtor4, Rab11b, Hba-a1, Entpd4, Cd74, Poldip2, Fam78a, Pip4k2b,
Fgf13, Fez2, Uaca, Ndufb8, Imp3, Pdpr, Cbfb, Cbr2, Immt, Cmbl, Prkacb, Lars1, Ndufv3, Casq1, Gmpr, Sypl1, Ifngr2, Pgm2, Snrnp27, Tspan8, Slc6a6, Uqcrc2, Pdha1, Phkg1, Cygb,
Kansl1l, Mapkapk2, Synm, Itpr1, Fbxo40, Map7d1, Hmgcs1, Prkag3, Prmt1, Oaz1, Mmp2, Atp5mf, Col4a2, Sumo1, Ttn, Usp2, Nf2, Man2a2, Pfkfb4, Alg2, Mtfr1l, Rnf11, Smyd1, Ndufv2, Scara3,
Ndufa1, Ankrd28, Bcl6, H2-Ab1, Rpl3l, Mrps21, Lynx1, Akt2, Herpud1, Ypel5, Tomm40l, Asb8, Smoc2, Fnip1, Mrps28, Oaz2, Gsta4, mt-Nd4l, Ndufaf5, Rasgrp3, Zcrb1, Rhot1, Selenot, Ryr1, Ufc1,
Tpi1, Wsb2, Emp1, Vdac1, Suclg1, mt-Nd1, Lrig1, 5031439G07Rik, Pgk1, Extl3, Tmem160, Pkia, Ndufv1, Lias, Ivd, Rtn4, Uqcrc1, B2m, Chchd1, Tmem38a, Serpinf1, Plec, Smim20, Stim1, Zbtb18,
Atl2, Ilrun, Xpr1, Lgals1, Nkx6-2, Antkmt, Timm17a, Fcgrt, Fkbp4, Popdc1, 6430571L13Rik, Ptp4a2, Vapb, Ptov1, Igf2, Socs2, Acta1, Eno3, Pdlim7, Pgam2, Mrpl51, Selenow, Bag1, Rps3, Ogdh,
Hspg2, Snrpb, Iscu, Mgrn1, Tmem242, 2510009E07Rik, Ces1d, Ndufa13, Fxyd6, Gamt, Urod, Ostm1, Gnai2, Sem1, Vti1b, Hbb-b1, Glo1, Ckm, Igfbp7, Itgb1bp2, Selenos, Hnrnpab, Ccng1, Thy1, Ube2g1,
Ttc19, Actn3, Rpl39, Amfr, Hras, Ppargc1b, Mfn2, Retnla, Cd59a, Ppm1l, Ndufb10, Laptm5, Atp5po, Eef1b2, Psme1, Cdh13, Lgmn, 4933416I08Rik, Drap1, Glrx, Septin11, Nrdc, Lrp10, Fermt2, Phkb,
Dmpk, Rhbdl1, Ndufs8, Nrp1, Tnni2, Csde1, Fam114a2, Vegfb, Srf, Serpine2, Idh3a, Ramp2, Trim8, Pcp4l1, Oip5os1, Tmem11, Ppm1a, Ndufs3, Loxl1, Klhdc10, Prdx2, Gpx1, Cs, Tmed10, Trub2,
Pi16, Myh4, GM19831, Il15, Atp1b2, Hibadh, Egln1, Dbp, Mrps24, Tcap, Hk2, Capzb, Ndrg2, Gapdh, Smtn, Mrpl42, Serbp1, Rbms2, Gpr155, 2900060B14Rik, Nfib, Pex19, Tmem201, Pwwp3a, Aebp1,
Bckdk, Herc2, Tpm4, Ank1, Btbd1, Rpl27a, Dusp23, Cops3, Snx24, Mpc2, Prdx5, Ube3b, Ankrd40, Xbp1, Il11ra1, Hhatl, Myl1, Mpnd, Jph2, Hacd1, Gja1, Cpe, Vim, Tmod1, Mdh2,
Dhrs7c, Pon2, Ppp3cb, Cmss1, Sec61b, Mapk14, Ghr, Uqcr10, Mef2c, Ehd4, Ube2l3, Cul3, Snurf, Acsl1, H2-D1, Lrtm1, Rbm3, Rpl23, Aip, Vezf1, Nfix, Aqp1, Reep5, Tfrc, Ndufab1,
Ca3, Tmem109, Cox5a, Ky, Cox14, Ppp1r14b, Tmod4, Hspd1, Rps9, Ak1, Higd2a, Sypl2

Down-regulated or lower (514):
Uxt, Snta1, Chac1, Pdlim5, Slc38a2, Ckmt2, Myl3, Rab12, Gaa, Anapc5, DUSP13, Ddit4l, Abra, Rpl37, Lrg1, Flnc, Phlda3, Rhob, Prxl2a, Slc25a5, Hint2, Tnnt1, Psmb3, Fabp3, Gtf2h1,
Mcl1, Plin4, Keap1, Pramel4, Map1lc3a, Myh2, Psmd4, Eif1b, Ftl1, H2bc22, Acadl, Hspb6, Csnk1d, Pvalb, Hsp90ab1, Aox1, Rps17, Gm6988, Gnptg, Cpeb3, Eci1, Serpinb6a, Shisa2, Rab7, Gapdh,
Fxr2, Dhx32, Rabggtb, Pfkfb3, Tecr, Got2, Psmd7, Ybx1, Ddi2, Taf12, Vldlr, Diablo, Josd2, Psma1, Psmc3, Psmb7, Zpr1, Cox6a2, Cpt1b, Smtnl1, Eif3f, Pacsin3, Bsg, Asb2, Rps21,
Dtnbp1, Aco2, Tcta, Vgll2, Zfp639, Pfdn5, Ldhb, Rora, Nuak1, Hint1, Lrrc30, Map1lc3b, Psma7, Ybx3, H2bc4, Gps2, Bag3, Lrrc14b, Zcchc24, Klhl41, Rps14, Etf1, Eif3l, Nrap, Mtch2,
Myo18b, Rpl10a, Xirp2, Zfp637, Gfer, Vcp, Cox6b1, Slc25a3, Rpl23a, Slc25a28, Rab2a, Saraf, Clip1, Cnksr1, Cops5, Cacng1, Rasd2, Tubb4b, Mrps30, Gars1, Rps11, Lims2, Btf3, Rab14, Sult1a1,
Fau, Gpx3, H4c9, Ddx17, Bri3, Ndufa3, Sqstm1, Arglu1, Myoz2, Plpp3, Capns1, Eef1a2, Map3k12, Gnl3, Chchd10, Cox4i1, Lpin1, Acta2, Actr1a, Rps15, Eif4a2, Ank, Eif4ebp2, Pnpla8, Nme7,
Hspa8, Mapk12, Ech1, Dusp8, St3gal5, Tns1, A130038J17Rik, Psmd2, Cyp2e1, Pfdn2, Atp1a1, Hsph1, Psmd8, Psmb4, Coxfa4, Riok3, Cct4, Cited2, Dtna, Dmwd, Psenen, Abhd16a, Cd63, Rpl26, Rad9a,
Psma4, Fth1, Pla2g12a, Nos1, Ndufs4, Mylk, Dusp1, Tacc2, Gm14407, Dnajb2, Adcy2, Dgcr6, Sbds, Etfa, Mup2, H4c8, Ppp6c, Tmem182, Cox7c, Gabarap, Ap2m1, Adrm1, Optn, Ctsd, Mlycd,
Mgst1, Psmb1, Grina, Gstp1, P4hb, Des, Fbxo6, H2ac22, Vmp1, Atf4, Jup, Pa2g4, Atp2a2, Eif1-ps3, Vps4a, Mss51, Fbxo31, Rorc, Cish, Cyp27a1, Rcan1, Mapkapk3, Rpl10, H2bc6, Spcs1,
Ugp2, Rnf187, Inpp5k, Nr1h3, Ppp2r2d, Nipsnap2, Errfi1, Acadm, Phospho2, Pde4dip, Acacb, Cops4, Nmt1, Eif2b5, Egln3, Pdlim3, H2ac10, Pttg1ip, Adipoq, Ttc1, Myo18a, Lpl, H2bc11, Depp1, Rpl35,
Cebpb, Cox19, Idh3g, Sla2, Anapc16, Tnnt3, Ginm1, Hspb1, Psmb2, 2310002L09Rik, Wbp1l, Bloc1s1, Drg1, H2bc9, Utp11, Adipor1, Nfil3, Psme4, Klf6, Rhou, Eif3j1, Aldh2, Atp5f1b, Rpl18a, Chmp1a,
Rps20, Rad23a, Ankrd2, Zswim7, Rpl34, Mylk2, Klf9, Cox16, Gstm2, Emc3, Psmc4, Dnajc21, Dym, Hnrnpc, Cfd, Slc40a1, Tmem256, Trim63, Gabarapl1, Exosc1, Pik3r1, Eef1g, Ciao2b, Tfdp2, Psmd1,
Dctn2, Itm2b, Atp1b1, Eef2, Rpl5, Rps29, Nt5dc3, Asb11, Rbfox1, Abcf2, Gpx4, Uba52, 6430548M08Rik, Gm5785, Homer2, Cbfa2t3, Zfas1, Klhl40, Ano8, D8Ertd738e, Prdx3, Dpp8, Lsm10, Nxn, Xirp1,
Rps2, mt-Nd4, Cdkn1a, Ppp1r27, Apod, Comt, Agl, Arrdc2, Twf2, Psmd13, Rps9, Hnrnpa2b1, Smad4, Tmem38b, Pnpla2, Mknk2, Ipo13, Psmc5, Ubl3, Rps18, Atp5mg, Tpm3, Ube2l3, Srrm1, Txnip,
Hp, Myom3, Npc1, Myf6, Actn2, 5430406J06Rik, Kcmf1, Ccnt1, Slc12a2, Arfgap2, Gucd1, Clec2d, Flcn, Ppia, Ndufs2, Tnnc1, Psmd3, Myoz1, S100a1, Rps3a1, Rpl30, Tnfrsf12a, Aldh1a1, Rpl9, Hsf1,
Acadvl, Stk40, Ifi27l2a, Cmya5, Rps28, Rpl7, H2ac18, Rapgef1, Adipor2, Asph, H4c1, mt-Cytb, Ppp2ca, Pdk4, Rnpepl1, Rpl8, Csrp3, Camta1, Atp1a2, Ppp1r1a, Stt3b, Rgcc, Rpl27a, Mt1, Rpl36,
Rpl28, Slc66a2, Myot, Chrnb1, Idh2, Hspa1l, 2410006H16Rik, Ywhag, Ly6c1, Eif4ebp1, Serinc1, Rabac1, Ubc, Ociad1, Yipf7, Ptp4a3, Ankrd23, Sgk1, Impdh2, Eif4g3, Cryab, Lamp1, Mrpl43, Zfand3, Rps8,
Mb, Mrpl37, Acadsb, Lcn2, Ubl5, Syngr2, Gyg1, Nherf2, Flt1, Cd151, Ppp1cb, Uqcrh, Eef1d, Faf1, Tmem52, Fhl1, Rpl32, Gm13981, Cops2, Pabpn1, Chd7, Rbm38, Trim54, Mybpc1, H2ac19,
Aldh6a1, Eda2r, C78339, Bag6, Retreg1, Cox8b, Edf1, Pithd1, Klhl30, Sif1, Otulin, Art3, H2bc13, Srr, Sar1b, Rps27, Myom1, Ddrgk1, Galnt15, Mllt11, Inmt, Myl2, Ctxn3, Atp6v1b2, Ss18l2,
Sod1, Rpl35a, Jsrp1, Fbxo32, Prr13, Echs1, Rpl41, H2bc15, Eif1, Cimap1d, Cul3, Tmod4, Rpl37a, Ttll7, Mgst3, Tnnc2, Dpep1, Fkbp5, Ivns1abp, Pde4d, Apba3, Mustn1, Gpi1, Tnni1, Rpl11,
Atp5mj, Cox5b, Phf10, Polr1d, Hspb7, Ddx24, H2bc7, Clpp, Gm10145, Zbtb17, Arf1, Asb12, Med25, Eif3i
